Organism: Homo sapiens
Source: Harmonizome dataset LINCS L1000 CMAP Chemical Perturbation Consensus Signatures
Set type: small molecule perturbation
Association: gene-small molecule associations by differential expression of gene following small molecule perturbation
Measurement: gene expression by L1000 assay

Increased expression (254):
MEF2C, FSD1, MAMLD1, DNMT3A, CBR3, HK1, EIF2B4, SPINT3, OPCML, KCNA2, MAS1, EDDM3A, PKNOX2, RND2, XIC, VPREB3, RASA1, DDX50, LPAR2, CHRNA1, GADD45B, BTNL2, ADGRE1, ENPP1, DNAJA3,
FNDC4, NGLY1, SIGLEC15, ID4, MDH2, KLF2, SUSD5, ADRA1D, ELN, HSPA8, SARS1, DYNC1I2, CNTNAP2, MYH7B, RELA, DAD1, DOK5, DSCAM, DLGAP2, GS1-600G8.3, SRPRA, USP39, CDC20, CTRL, NIPAL2,
EMP2, SCN1A, RAB15, TMX2, TRAPPC14, CSPG4, CDK11A, COL9A2, EIF3K, ACSL6, SOX10, CDKL2, LINC01587, KIF5A, FCRL2, EDDM3B, LSAMP, TESPA1, OR7A5, FXYD7, UQCRFS1, DHRS2, ERBB2, LMBR1L, PIK3C2A,
TIPRL, SFRP5, CYCS, CELSR3, KLHL29, SCGB1D1, IFNA21, FADS3, LOC283683, BMP7, TOX4, H3-3B, MIR600HG, CCNT1, TAF6, HAS2, SERHL2, TTC39A, DBH, CKMT2, LTB, TCEAL2, SLC22A17, GPR17, FLRT1,
PRRG3, DNAJA4, CRB1, RFPL3, ARIH1, PCSK1N, PRKAR1B, LMO1, SDHA, PRDM11, CNR2, DEPDC1, PCDHGA10, CTRC, MICU1, RRH, CHMP7, PRMT5, SEMG1, RBPJL, FOXG1, SLC1A1, ZNF185, R3HDM1, HTRA2,
HAT1, RAB6B, KLF10, ANKRD28, LDAH, QRICH1, TFAM, DOC2A, DCX, PRPH2, RANGAP1, ADCY8, ZNF507, ELMO1, KCNV1, PRRC2C, ASTN1, SERPINB8, CER1, LRRTM4, JAM2, ZNF423, OXA1L, ABCA4, RAPGEF2,
DYRK1A, PMS2P5, SLIT1, SYNE3, BSPRY, RBM14, METTL17, SYN3, PCDHGB4, OR1A1, KCNJ9, NDRG4, NXPE4, GRPR, PTCD3, ELOVL5, SPPL2B, TNFSF18, STX17, NDUFV1, TRPV5, GPA33, KIAA1549L, TAGLN3, SMC6,
TLN2, TRAPPC3, NEO1, FLI1, WWC1, PDP1, ATF3, PRKRA, SCN4A, ZNF22, CADM3-AS1, TRHR, BEAN1, RALGAPB, PNLIP, SLC35D1, SSB, APC2, EPB41L5, CELA2B, APEH, SSR2, USP11, RELB, FGF12,
TAAR3P, PPP6R3, DPP6, MRPL4, DUSP26, PRY, OMG, ADPGK, PAPOLB, AK5, KLF15, GP2, GRIN2B, GDF2, PMP2, PPBP, REEP2, SCUBE2, RHOBTB2, STRN3, SLC35F2, NAMPT, MMP16, S100A7, SUCLG1,
ADCY6, ANGPT1, RTCB, NFKBIA, NDUFS6, FOXN3-AS2, GSTK1, KCNK2, DDX1, HPCAL4, SEPTIN6, HTT, PSMC2, FLRT2, CDH11, VTCN1, PRAF2, HACL2, MFAP3L, PMPCA, WFDC8, SERPINI2, CELA2A, MTR, SCN2A,
HOXC8, BEX1, NOL9, RNF122

Decreased expression (259):
PCNA, TYMS, CASP7, RPS4Y1, PRKCH, C2CD5, CDS2, NOP56, IDH3B, ADAM9, PTPRA, TSPAN4, SNRPB, KIF16B, CSNK2A1, TNFSF13B, ALDH1A1, TCTN1, LSM5, ATRN, DDRGK1, C1QA, SLC24A3, FCER1G, MKKS,
MAP3K8, TSGA10, ZNF133, GK3, CD14, RASSF2, LALBA, RRM1, MCM6, NSFL1C, CRNKL1, TASP1, AP5S1, AGTR1, C1QB, STAB1, ADAP2, CCR1, TMEM230, TM9SF3, RAB11FIP2, UBOX5, POLR3F, ARHGAP6, SNRPB2,
CHN2, DCLRE1A, FLVCR2, ITPA, CTSC, SNX5, GASK1B, CCL13, SAMSN1, CD209, PIERCE1, CYP1A1, IQCK, SMYD2, ANKEF1, CD7, NEK11, MS4A4A, GINS1, SEC23B, PLA2G7, MCAM, LY6G5C, LPAR6, KCTD12,
AOC3, MAP3K13, TFDP2, NAIP, IL33, DAAM2, LILRB2, SELENOP, CALML4, CSN3, DENND4C, XCL1, CXCR6, C3AR1, CLEC4A, AMPD3, ITGAM, SLA, RBPJ, NPTN, COXFA4L2, TMEM80, POGLUT1, ESF1, TTC9,
SLC23A2, BTBD3, DENND1B, CSN1S1, HEATR3, GRAMD4, ARHGAP26, ADA, YWHAB, HIF1AN, ADAMDEC1, C5AR1, FGF13, SNX11, PRNP, ZMAT3, FRAT1, PCNX4, LUM, PPP1R16B, F5, SACK1E, GFOD3P, CCDC22, VPS16,
TMEM120B, MSL2, CENPB, GPR65, COL21A1, MR1, PTPN22, RFC4, KRT18, MIPEP, NLGN4Y, GNA11, PER3, RAB40B, ATXN1, RELN, CEP192, TNFRSF8, PACRG, CXCR4, TBC1D31, RRBP1, RBM47, COL4A5, TOM1L1,
DPT, KLHL3, IRAK3, CFAP45, SIGLEC1, TMEM40, PHKA2, FRMD4B, DNAH7, CTSF, PTMA, GSR, MUC13, PLCL2, PLAG1, N4BP1, CRYBG3, TLR1, PLCL1, DSE, SORBS2, CCDC102B, PANK2, DSG2, ABCC5,
LRP12, AKR1B10, SIGLEC7, CDC42, GALC, PIK3R5, RASA2, USP6NL, DIXDC1, ADORA3, TBXAS1, SKP2, CCL8, SPARC, FPR2, DSC2, THOC7, SLC4A8, NDUFAF5, RPS5, PDCL, SMPDL3A, CSF2RA, NUDT6, SPATA7,
PLCB1, LITAF, DNAI4, REPS1, ZNF34, SEC61G, ZDHHC6, SEC23A, POLR1HASP, ARPC5, ECHDC3, NKG7, SLBP, CAMK2N1, CPD, B3GALT4, CAND1, CREB3L1, COCH, LILRB4, ATP5ME, SERPINB7, GINS3, TLR4, MVB12B,
TNFRSF21, SPTLC3, MTARC2, CSN2, KCNJ2, SEMA3F, DSTN, CPS1, PRRG4, PCSK5, MFSD1, OLAH, PLCB4, HEBP2, EPCAM, ZNF710, LINC00667, DEGS1, VAMP5, TGM2, PTAFR, DNALI1, RPGRIP1L, CCL23, RNF125,
CLN5, ZDHHC14, ENTPD1, CALD1, MYRF, CD46, ALOX5AP, FCGR2A, ST6GALNAC5

Set: CI-1040
